Organism: Homo sapiens
Source: Enrichr library Sciplex Drug Perturbation Signatures 2025
Set type: genes differentially expressed after treatment with a drug or compound
Resource: https://jaspar.elixir.no/

Up-regulated or higher (500):
AAK1 ABCC1 ABCC4 ABHD2 ABLIM1 ABTB3 ACER2 ACYP2 AGFG1 AGO2 AHCYL2 AHNAK2 AK1 AKAP13 AKT3 ALCAM ALDH3A1 ALDH3B1 ALDH7A1 AMIGO2 ANK3 ANKH ANKRD11 ANXA4 APP
ARHGAP17 ARHGAP42 ARHGEF28 ARHGEF3 ARID1B ARID5B ARL15 ARRB1 ASAP1 ASCC3 ASTN2 ATOSA ATP2A2 ATP9A ATRX AXL B3GALNT2 B4GALT1 BAX BAZ2B BBS9 BCAS1 BCAS3 BCL2L1 BDP1
BHLHE40 BICC1 BMPR1B BNIP3L BRAF C1RL C5 CA12 CALD1 CAMK1D CAMSAP2 CAPN7 CATSPERB CCAR1 CCND3 CD46 CD55 CDC42BPA CDH2 CDK13 CDK6 CDPF1 CDR2 CHD9 CHGB
CHKA CLASRP CNKSR2 CNTN1 CNTNAP3 COL18A1 COL4A3 COL4A5 COL4A6 COL5A2 COX6B1 CP CPEB4 CPLANE1 CPLX2 CPPED1 CREBRF CSGALNACT1 CSNK1D CSTPP1 CTSB CTSD CTSL CYB5B CYFIP2
CYP24A1 CYRIB DCAF5 DCBLD2 DCUN1D4 DDB2 DDX5 DENND4C DENND5A DHRS3 DHRS7B DHX32 DKK1 DNAAF9 DNAJC22 DNAJC3 DOCK5 DPP9 DRAM1 DSTN DUSP5 EEF2 EFR3A EGR1 EHBP1
EHMT1 EIF4G3 ENAH ENSA EPC1 EPS8 EPS8L2 ERBIN ERC2 ERRFI1 ESYT2 EVA1C EXOC6B FAM107B FAT1 FBXL17 FBXO11 FCHSD2 FDXR FER FGA FHIT FILIP1 FN1 FOSL1
FOSL2 FOXN3 GABRB3 GALNT10 GARNL3 GBE1 GCLC GCLM GCNT2 GCNT3 GDF15 GINM1 GLB1 GLS2 GPCPD1 GPRC5A GRAMD1A GTF2IRD1 GULP1 GXYLT1 H6PD HEATR5A HECW1 HGD HHAT
HIP1 HKDC1 HMGCS1 HPCAL1 HSD17B14 HSDL2 IDS IFT81 IGF1R IGFBP3 IGSF1 IKBIP IL18 INVS IRAK2 ITCH ITGA3 ITGB1 ITGB5 ITPRIPL2 JARID2 JKAMP JMJD1C JMY KHDRBS1
KIAA0319 KIAA0319L KIF3C KLF3 KLHL24 KLHL5 KYNU LAMB1 LDLR LDLRAD4 LGALS3BP LINGO2 LIPH LITAF LMCD1 LMNA LOC102724023 LRBA LRMDA LRP10 LRRFIP1 LTBP1 LTBR MAGI2 MAML3
MAP1B MAP3K14 MAP3K5 MAP3K8 MAP4K3 MAP4K4 MAPK6 MAPK8 MAST4 MATN2 MCU MDM2 MED13 MEF2A MEF2D MEGF8 METTL6 MFGE8 MIDEAS MLPH MLXIP MON2 MPRIP MSI2 MTHFD1L
MUC5B MYH9 MYO9B MYOF NAMPT NAPEPLD NBEA NBPF12 NCEH1 NCKAP5 NCOA1 NCOA6 NCOA7 NDUFS1 NEB NEBL NECTIN2 NEDD4 NEDD4L NEDD9 NFAT5 NFE2L2 NR3C1 NR4A1 NR4A3
NRDC NRG1 NRP1 NRP2 NT5C2 NTN4 NUAK2 OS9 PACS1 PALLD PALS2 PAPOLG PAPPA PAPSS2 PARM1 PATJ PBLD PCCA PCDH9 PCNX1 PCNX4 PCSK5 PCYOX1 PDE3A PDE7B
PDGFD PDK4 PDLIM5 PDXK PER2 PGPEP1 PHKB PHLDB2 PIKFYVE PIP5K1A PLAUR PLCB1 PLCD3 PLD5 PLEKHG2 PLOD2 PLS3 PLXNB2 PM20D1 POLH PPM1D PPP1R13B PPP3CA PPP4R3A PRAG1
PRKRIP1 PRKX PRSS23 PTEN PTGS2 PTK2 PTPN12 PTPN14 PTPN9 PTPRK PTPRM R3HDM1 RAB10 RAB1A RABAC1 RAI14 RALY RARRES1 RASAL2 RASEF RBM26 RBM3 RBM41 RBM47 RBMS1
RC3H2 RERE RGS17 RHOBTB1 RHOQ RHPN2 RICTOR RIN2 RIPK2 RNASEH1 RNF115 RNF121 RNF213 RNF217 ROBO1 ROCK2 RPL13A RPL15 RPL18 RPL5 RPL7A RPS19 RPS27L RPS6 RRBP1
RTN4 S1PR3 SAMD4A SARAF SEC31A SEL1L SEL1L3 SERPINE1 SERPINE2 SH3PXD2B SHANK2 SHLD1 SKIL SLC2A13 SLC35B4 SLC38A1 SLC38A9 SLC7A11 SLC7A5 SLFN5 SMIM14 SNAP25 SND1 SNX6 SOS1
SOX4 SP3 SPATA7 SREBF1 SRGN SRP72 SSH1 ST8SIA4 STAT3 STK32B STK39 STOM SUCO SULF2 SUSD1 SVIL SYAP1 SYNE2 SYT1 TACC2 TAOK1 TBC1D8 TBX18 TC2N TCP11L1
TEAD1 TECPR2 TFPI TGFBR2 THSD4 TIGAR TIPARP TLE1 TM4SF1 TM4SF20 TMC7 TMCC1 TMEM156 TMEM248 TMOD3 TNFAIP1 TNFRSF10B TNFRSF10D TNFSF15 TNKS TNRC18 TNS3 TP53I3 TP63 TPCN1
TPM4 TRA2A TRAM1 TRPM7 TSG101 TTC19 TTC7A TTLL6 TXNRD1 UBAC2 UBAP1 UBASH3B UBE2H USP15 USP36 USP49 USP9X UTRN VCAN VCL VEZT VIM VMP1 VOPP1 VPS13C
VPS35L VTN WDR45 WDR70 WIPF1 WSB1 WWC1 XIAP XPC YAP1 YWHAZ ZBTB20 ZFHX3 ZFP36L1 ZFX ZHX2 ZMAT3 ZMAT4 ZNF217 ZNF33A ZNF33B ZNF827 ZSWIM5 ZSWIM6 ZZEF1

Down-regulated or lower (500):
WDR62, KPNB1, PSMD4, UBE2O, SPTLC2, GLDC, ANXA2, GCN1, ACTN4, ANXA1, LRIF1, WDR73, TCF7L2, POLR2L, UBE2G1, ANKRD17, PDZD8, RPS3, MCM8, S100PBP, MYO1E, LGR4, CLPTM1, ZNF609, ZCCHC7,
SLC38A10, ZNF146, TADA2A, ERC1, CARMIL1, CENPK, PPP2R5E, ACTR3, GRID1, BRCA1, THOC2, HMGA1, TBC1D14, UBN1, TLN1, DIS3L2, CENPP, AKR1C1, PTP4A2, ANP32B, GLRX3, SMARCC1, VCP, ELOVL6, GJD3,
HERC1, EBF1, TUBA1B, NFIA, MZT2A, PKM, PFN1, WNK1, SPATS2L, AKR1B10, POLE, SNRPB, FANCA, TP53, ANLN, LRP8, PDE4D, MACROD2, LRP5, NAA25, UGDH, ARID1A, SUMF1, ZMYM2, TAF2,
CGGBP1, WDFY3, MSH3, LOC112694756, MMS22L, GPATCH8, DENND1A, HNRNPA2B1, SEM1, KDM2A, CENPF, MAP3K3, USP7, CTNNB1, DLGAP4, ARHGEF9, EPN2, PIAS1, MTUS1, PHF21A, CANX, CMTM4, RPS16, PSMD1, SLMAP,
BIRC6, PPP5C, FAM13A, KIF18B, NQO1, BIRC5, ATAD2, HNF1A, EEF1D, GNPDA1, LDHA, FAM222B, MBNL1, PLPP1, CSPP1, PRKAR2A, TPI1, STX8, KDELR1, GPC6, PDE8A, ZNF451, ATF7IP, PAFAH1B1, RAD23A,
PPIG, SMIM44, GNB2, ARL6IP5, DNMBP, PSMD5, CMIP, NOSIP, SH3D19, RBL1, ECPAS, USP3, ZMYND8, MLXIPL, FOXP1, ACIN1, AGR2, PRPF8, COX5A, USP37, UBE2R2, PICALM, AGPAT2, FANCI, SLC39A11,
NRF1, TGOLN2, HNRNPUL1, RPL30, MPHOSPH9, BLTP2, ARID4B, ASCC2, ENO1, HSP90AA1, DCAF10, CASP8AP2, TK1, SLC3A2, GNA12, MKLN1, DHDDS, GLE1, POLR1A, CCDC137, DNAJC1, ACTG1, SBF2, SPRED1, NRBP1,
NSMCE4A, WWOX, SH3RF1, ZNF398, H3-3B, TPX2, AKAP1, NOP58, ASH1L, HSPD1, ATAD5, USP32, TMTC2, FUS, NIPBL, FARS2, RAD18, CDK12, HNRNPM, EPB41L1, TXN2, FADS2, KIF14, RARS1, RILPL1,
TPR, RAD23B, GLCE, ASPH, TCERG1, P3H4, MED13L, HACD3, PRR14L, LDHB, RBM10, AFAP1, PTPRJ, LRPPRC, RPL19, PHGDH, COMMD1, RREB1, TBCA, TAF15, NPAS2, DHX29, HSPA9, SKA2, BSG,
RFX7, PTGES2, SPIDR, GPX2, EEF2K, CHORDC1, PDS5A, CEP112, CUX1, AUTS2, ANKRD27, AP2A2, TOP2A, CAPNS1, TBCD, LRP6, STIP1, AMBRA1, XRN2, PPP4R3B, PTGES3, IQGAP1, ARHGAP26, CCDC57, RPS20,
NSD2, LDLRAD3, EXOC6, EMC7, FLNA, RPLP1, PRPF38B, SETDB1, ZNRF3, RCOR1, PPM1B, CCT5, MYDGF, HSP90AB1, FNBP4, EIF4G1, XPO1, CDK5RAP2, RPS2, SMPD4, MYO10, DNAAF5, SCAP, MLLT10, HNRNPC,
CORO2A, ABCC3, DIAPH3, PPRC1, TMEM87A, ZNF652, RPTOR, SMG1, RSF1, SLC35F3, UBA2, BUD23, CCDC97, RNPS1, AKR1C2, N4BP2L2, EZH2, SERBP1, SLC35D2, PDE4B, ARHGAP11B, KRT8, DARS1, NUMB, ULK4,
MTHFD1, CDC27, FBXO17, TBC1D5, PUS7, NUCKS1, PLCH1, FKBP10, CADPS2, UBE3C, TLK1, NCOR1, URI1, USP42, MKI67, G3BP2, XPO5, EXT2, OLA1, PTMS, ALDH3A2, CLSTN1, SUPT16H, VPS72, DYNC1H1,
ANAPC11, RGS3, FBL, ZCCHC8, TOPBP1, KPNA6, SCD, ABCC2, FRMD3, METTL15, TMPO, SETD1A, P4HB, PTBP3, TBL1XR1, BRI3BP, DPY30, AGAP1, CSNK2A2, TLN2, KRT18, KNTC1, CSE1L, ASCC1, UTP20,
PRR11, CNTNAP3B, EZH1, XRCC6, EIF5B, GPRIN3, HDGF, CRK, CCT4, ZMYM4, PCED1B, RAB3GAP1, KIF13A, HOMER2, AOPEP, LAMP1, RTF2, MYO19, METTL16, SERPINA2, LPP, TAOK3, HADHA, CCT2, RBPMS,
NRCAM, TKT, TBL1X, NHSL1, ST6GAL2, POLK, CUL4A, MBTPS1, TMEM120B, HSPA8, GLIS3, MRPL13, CEP170, AFF1, THADA, SPTBN1, B4GALT5, MGST3, POTEF, SEPTIN9, DDX56, ASPM, NAA15, DST, LIMCH1,
ITGA6, EIF5AL1, FAM174B, TUBB, TGFBR3, SNRPD2, EPHX1, ZNF148, LMAN1, PKP4, COX8A, AHI1, GARRE1, CLTC, DYNC1LI1, CEP128, SBNO1, YAF2, CPSF6, FNDC3B, YLPM1, KRT81, KDM6A, IGF2BP3, MAP3K20,
ULK2, INTS1, KLHL22, CLU, TRIM33, PRRC2C, CCDC88A, CELF1, SRSF10, WDHD1, NUFIP2, DLG5, EXOC2, KIAA1958, SLC1A5, MRTO4, VPS13B, KRIT1, TCOF1, POLA2, HEATR5B, GNAQ, BRIP1, MYO5A, PRRC2B,
EIF3I, GAPDH, IQCB1, ALDH1A1, HNRNPF, PARD6B, CLOCK, FTL, H2AZ2, RPS7, ATXN2, CCT3, CALM2, ARHGDIA, RPLP0, FOXA2, CHD1, SUCLG2, UNC5D, PTMA, TALDO1, SETBP1, RAD51B, NUP160, CRTC3,
CCDC14, UBE2B, THSD7A, MUC5AC, SMAD6, HACD2, IMMT, WDR43, SPNS1, LMNB1, YWHAB, PRKDC, ELOF1, AKR1C3, MAP3K21, UTP14A, OSBPL10, SMC4, SAE1, MYCBP2, SMC5, DTL, EFNA5, NCAPD2, SLC25A2

Gene list: A549 MLN8054 10NM 72H
